Gene set: Riluzole hydrochloride_HOP62
Species: Homo sapiens
Database: Harmonizome dataset Tahoe Therapeutics Tahoe 100M Perturbation Atlas
Description: Riluzole hydrochloride perturbation in HOP62 cell line (Tahoe Therapeutics)
Set type: drug perturbation
Association: gene-drug perturbation associations by differential expression of gene following drug perturbation
Measurement: gene expression by RNA-seq

Increased expression (100):
SERPINE1, COL6A3, MYH9, PLEC, ITGA3, MPRIP, DCBLD2, MAP4K4, COL5A1, UACA, RRM2, LOC112694756, SMAD3, TMSB10, MSN, ACTG1, EEF2, FLNA, DST, TNIP1, TRIO, NONO, MT2A, SEPTIN9, IGFBP3,
RFX8, BHLHE40, BICD1, MLPH, HSP90AA1, HSPA8, ACTN4, AXL, CD44, NCOR2, VEGFA, LDHA, NIBAN2, HNRNPA1, CD59, PLOD2, HNRNPA2B1, MAP1B, DNMBP, PRKDC, CALM1, CENPF, TNS1, PLAUR, RPL3,
ASAP2, PODXL, ENPP1, HRNR, ZNF185, WWOX, GRAMD1B, ZBTB38, SON, EEF1G, CD82, CRIM1, ACTN1, YBX1, HLA-B, PFKP, HIVEP2, TPM3, HNRNPU, SMC1A, PITPNC1, NAV1, LMNA, COL7A1, IQGAP3,
PHC2, SRRM2, TIMP1, MICAL2, CEP250, DBN1, CALR, SET, HNRNPH1, HNRNPUL1, LGALS1, MACF1, PRKAR1A, TPI1, MT1X, ANGPTL4, NUMA1, FUS, SHB, RHBDF2, H1-2, NFE2L1, SH3KBP1, TGM2, FOSL1

Decreased expression (100):
- GAPDH (glyceraldehyde-3-phosphate dehydrogenase)
- VIM (vimentin)
- FN1 (fibronectin 1)
- CDH13 (cadherin 13)
- CXCL8 (C-X-C motif chemokine ligand 8)
- HSPA5 (heat shock protein family A (Hsp70) member 5)
- ASPH (aspartate beta-hydroxylase)
- LOX (lysyl oxidase)
- IGF2 (insulin like growth factor 2)
- KCNMA1 (potassium calcium-activated channel subfamily M alpha 1)
- HMGA2 (high mobility group AT-hook 2)
- HSP90B1 (heat shock protein 90 beta family member 1)
- FNDC3B (fibronectin type III domain containing 3B)
- RAI14 (retinoic acid induced 14)
- P4HA1 (prolyl 4-hydroxylase subunit alpha 1)
- APBB2 (amyloid beta precursor protein binding family B member 2)
- CCND1 (cyclin D1)
- ANKRD12 (ankyrin repeat domain 12)
- TAS2R14 (taste 2 receptor member 14)
- INHBA (inhibin subunit beta A)
- SEC31A (SEC31 homolog A, COPII component)
- JARID2 (jumonji and AT-rich interaction domain containing 2)
- CANX (calnexin)
- MAML3 (mastermind like transcriptional coactivator 3)
- ERRFI1 (ERBB receptor feedback inhibitor 1)
- BCAT1 (branched chain amino acid transaminase 1)
- ERO1A (endoplasmic reticulum oxidoreductase 1 alpha)
- SIPA1L3 (signal induced proliferation associated 1 like 3)
- TMEM165 (transmembrane protein 165)
- VCL (vinculin)
- EGR1 (early growth response 1)
- GOLGA4 (golgin A4)
- DTNA (dystrobrevin alpha)
- UBC (ubiquitin C)
- ELL2 (elongation factor for RNA polymerase II 2)
- SDK1 (sidekick cell adhesion molecule 1)
- MAP4 (microtubule associated protein 4)
- SUPT3H (SPT3 homolog, SAGA and STAGA complex component)
- RBMS3 (RNA binding motif single stranded interacting protein 3)
- PABPC1 (poly(A) binding protein cytoplasmic 1)
- GBE1 (1,4-alpha-glucan branching enzyme 1)
- SBF2 (SET binding factor 2)
- PCBP3 (poly(rC) binding protein 3)
- RAB1A (RAB1A, member RAS oncogene family)
- P4HB (prolyl 4-hydroxylase subunit beta)
- RABGEF1 (RAB guanine nucleotide exchange factor 1)
- IL1B (interleukin 1 beta)
- FMN1 (formin 1)
- PDE10A (phosphodiesterase 10A)
- RBPJ (recombination signal binding protein for immunoglobulin kappa J region)
- PDIA3 (protein disulfide isomerase family A member 3)
- SPARC (secreted protein acidic and cysteine rich)
- JMJD1C (jumonji domain containing 1C)
- COL6A1 (collagen type VI alpha 1 chain)
- GNAS (GNAS complex locus)
- UBE2E2 (ubiquitin conjugating enzyme E2 E2)
- EXT1 (exostosin glycosyltransferase 1)
- HERC4 (HECT and RLD domain containing E3 ubiquitin protein ligase 4)
- ARID4B (AT-rich interaction domain 4B)
- TMEM263 (transmembrane protein 263)
- ZBTB20 (zinc finger and BTB domain containing 20)
- AKT3 (AKT serine/threonine kinase 3)
- TM4SF1 (transmembrane 4 L six family member 1)
- FNIP1 (folliculin interacting protein 1)
- AFF3 (ALF transcription elongation factor 3)
- WASF2 (WASP family member 2)
- CDCP1 (CUB domain containing protein 1)
- ITGB1 (integrin subunit beta 1)
- RTN4 (reticulon 4)
- CLMP (CXADR like cell adhesion molecule)
- COL1A1 (collagen type I alpha 1 chain)
- NUMB (NUMB endocytic adaptor protein)
- NABP1 (nucleic acid binding protein 1)
- GLG1 (golgi glycoprotein 1)
- ZCCHC7 (zinc finger CCHC-type containing 7)
- USP34 (ubiquitin specific peptidase 34)
- SEC24A (SEC24 homolog A, COPII component)
- CD109 (CD109 molecule)
- BTG1 (BTG anti-proliferation factor 1)
- BIRC6 (baculoviral IAP repeat containing 6)
- SEC24D (SEC24 homolog D, COPII component)
- SETD5 (SET domain containing 5)
- MBD5 (methyl-CpG binding domain protein 5)
- AHNAK (AHNAK nucleoprotein)
- PTMA (prothymosin alpha)
- SCD (stearoyl-CoA desaturase)
- CUX1 (cut like homeobox 1)
- NAV2 (neuron navigator 2)
- WNT5A (Wnt family member 5A)
- TENM2 (teneurin transmembrane protein 2)
- ANTXR2 (ANTXR cell adhesion molecule 2)
- IER3 (immediate early response 3)
- APOLD1 (apolipoprotein L domain containing 1)
- FBXO11 (F-box protein 11)
- MMP12 (matrix metallopeptidase 12)
- RAP1B (RAP1B, member of RAS oncogene family)
- MKLN1 (muskelin 1)
- ENO2 (enolase 2)
- ITPR1 (inositol 1,4,5-trisphosphate receptor type 1)
- COPB1 (coat protein complex I subunit beta 1)
